# Methyl-Dopate

Organism: Homo sapiens
Source: Enrichr library LINCS L1000 Chem Pert Consensus Sigs
Set type: genes differentially expressed after treatment with a drug or compound
Resource: https://maayanlab.cloud/sigcom-lincs/#/Download

Up-regulated or higher (246):
SH3YL1, BNC2, PCSK1, PRKAR2B, FZD6, HACD2, ELP1, KLHL41, REG1A, PRUNE2, FABP6, FGF9, IRS1, CCNB1IP1, MITF, MMP13, MORC4, ATP2B4, DSG1, RABGGTB, VCAM1, FAP, GPNMB, MBP, ASNS,
CSF2RB, MERTK, TNFSF10, CRYBG3, TCAP, ACADM, CD40, PDGFD, MCCC1, NUPR1, MYRF, MYO1D, FLG, ST3GAL5, COQ8A, S100A8, KRT1, RARRES2, LOX, PAWR, TMEM165, NAXD, MKNK1, SCG2, RNF130,
LRRC15, COL10A1, RAP2A, EPHB2, LGR5, S100A7, CNN3, SHB, NFAT5, PACSIN2, INSM1, GBP1, MTUS1, TM7SF2, TRPA1, PLA2G2A, PUM3, PLIN2, PDLIM5, CTNND1, ACTN1, GLUL, SORD, MUC5B, SGCB,
IFI27, COL11A1, PI3, CALM3, AMOTL2, GPI, SLC38A2, PRSS1, MXRA5, TYRP1, ABLIM1, SNCAIP, TMEM45A, TNNC2, ZDHHC6, GATA2, ABHD6, CTSH, STXBP2, LUM, CST6, ENO2, GCDH, CKM, MYL1,
MYL2, CAPN2, THBS1, CDC25B, GPSM2, FOSL2, ZNF395, TNNI1, EREG, PKN1, ACTA1, ALDH1B1, TRAF5, GZMB, APPBP2, TMEM147, SDCBP, CA2, SPON2, TES, TCEAL9, IRS2, MALT1, HSPB7, MYH10,
RCBTB1, ECM1, GATA6, TIMP3, RHOBTB3, RIPOR2, REG1B, ABCA12, E2F2, TNNT1, ENO3, KDELR3, PDGFRL, BIK, TPM4, DSC2, CSRP3, CHAC1, PXDN, PLXNA2, PFKM, CPB1, ATP2A3, RHOB, CLEC11A,
MYCN, DIO1, SLN, NOL11, POLR1C, IL32, CALR, SLC19A2, ENOPH1, LOXL2, PTPRE, DPT, HSPA6, ANKRD46, DEFA5, RIOX2, TST, S100A9, SPINK4, ENPP2, THBD, GDF15, GRHL2, PMM2, NOX1,
TRMT11, CSK, CPE, SERPINB4, CEMIP2, MMP11, G3BP1, ISLR, UGT2B17, NPEPL1, STXBP1, DUOX2, ZNF24, SLC12A2, ANGPTL2, STAR, TGFBI, PPM1H, OLFML2B, MAGED1, SMPDL3A, F13A1, DLK1, DLD, PKM,
TTN, MAPKAPK2, SHTN1, DFFB, APEX1, NFIL3, COMP, PCCA, SERPINA5, THY1, RUNX1, QKI, ENAH, MYBPC1, METTL17, MYOT, CYP11A1, MB, REG3A, RAB25, MYH2, PAPOLA, PCNT, TBC1D4, LTB,
NFE2L3, KRT81, DNAJA3, STX7, LY6D, CXCL11, TNNI2, CCN1, CALML5, GPATCH8, CXCL9, CDH11, LUC7L3, IGFBP5, S100A14, MMP12, CEMIP, DICER1, SLC39A14, AOPEP, S100P

Down-regulated or lower (246):
ABCG2, ACLY, ACOT13, ACTA2, ACTG2, ADIRF, AGR2, AKAP7, AKR1C1, AKR1C2, AKR1C3, ALOX15B, ANOS1, ANPEP, ANXA1, AOC1, APOBEC3G, APOO, AQP1, AQP3, ARAP2, ARL4A, ATG3, ATP1A2, ATP5IF1,
ATP9A, BASP1, BLVRB, BMP5, BRD2, C1QB, C5, CABYR, CBLB, CCDC6, CCL18, CCL4, CCL5, CD38, CD52, CDC42, CDH1, CETN2, CHRDL1, CHST7, CLDN10, CMC2, CNN1, COBL, COCH,
COTL1, CP, CPM, CPS1, CRABP1, CRABP2, CSPG5, CSRP1, CTSZ, CXCL8, CYP1B1, CYP4B1, CYTL1, DEFB1, DHRS11, DNAJC15, DUSP2, EDF1, EGR2, EIF1AY, EIF5B, F8, FABP5, FBN2, FBP1,
FGF2, FOLR1, FOXD1, FOXF1, FRZB, G0S2, GALNT14, GGT1, GNA11, GNA13, GNAL, GNAS, GNPTAB, GPM6A, GPM6B, GPX4, GUSB, HAT1, HEBP1, HEY1, HLA-DQA1, HMG20B, HOPX, HOXB2, HOXC10,
HS3ST2, HSPB8, HSPD1, IFI44L, IFIT1, IFT57, IGF2BP3, IL6ST, ITPRID2, JCHAIN, KCNAB1, KCNJ16, KIF5C, KLF10, KLF5, KLHDC2, KRT15, KRT17, KYNU, LITAF, LRRC17, LTBP1, LTF, MALL, MECOM,
MFHAS1, MGLL, MRPS16, MSMB, MYCBP, MYH11, NCK1, NDNF, NEFH, NES, NETO2, NME4, NME5, NPTX1, NR2F1, NR2F2, NR3C1, NRIP3, NTRK2, NXT2, OLFM1, OLR1, OPHN1, OPTN, OSBPL1A,
OSMR, OXTR, PAK1, PBLD, PCNA, PCOLCE2, PDGFC, PDZK1, PER2, PERP, PFKP, PIEZO2, PIP, PLAAT4, PLBD1, PLK2, PPARG, PPP2R2B, PRPF4, PRSS21, PTGDS, PTN, RAB40B, RASL12, RBPMS,
REEP1, REL, RETREG2, RFC2, RGS1, RGS10, ROBO1, RPL36, RPP38, RPS4Y1, RTN1, S100A11, SALL1, SCD5, SCGB1A1, SCGB2A1, SCRG1, SFN, SFTPA2, SFTPB, SFTPC, SIRT3, SKAP2, SKP1, SLC15A2,
SLC16A4, SLC22A4, SLC2A5, SLC37A4, SLC3A1, SLC44A4, SLPI, SMTN, SNAP25, SNRPG, SORBS1, SORBS3, SPATS2L, SRGN, SRPX, STOM, SYNM, SYT17, TBC1D1, TBL1X, TBXA2R, TENT5C, TFPI, TGM2, THSD7A,
TLE2, TM4SF1, TMC5, TMEM35A, TNC, TPM2, TPRKB, TRIM29, TSPAN1, TSPAN8, TXN, TYMS, UCHL1, UPK1B, USP6NL, VIM, VPS28, WFDC1, WFS1, ZDHHC11, ZNF329
